Betamethasone dipropionate_NCI-H1792
Homo sapiens, Harmonizome dataset Tahoe Therapeutics Tahoe 100M Perturbation Atlas

Betamethasone dipropionate perturbation in NCI-H1792 cell line (Tahoe Therapeutics)

Set type: drug perturbation
Association: gene-drug perturbation associations by differential expression of gene following drug perturbation
Measurement: gene expression by RNA-seq

Increased expression (100):
AKAP12 FN1 FKBP5 TANC2 PCBP2 VIM AHNAK HMGA2 HIPK2 IRAK3 TOP1 TBC1D8 FTH1 EEF2 UBC NRCAM PID1 SOD2 HSP90AB1 STXBP5 DNER HNRNPA1 HSPA5 ANKRD28 LOX
TMSB10 TMTC1 DIP2C EPS8 SH3RF3 SORBS2 ABTB2 TSC22D3 BIRC3 UGP2 LDHA POTEF ZBTB16 SLC44A1 ABLIM3 MBNL1 PKM ZFP36L1 SERPINE1 MT1X RUNX2 CALR ZMYND8 NRG1 EIF3B
PACSIN2 IRS2 CLMP NEBL ACSL1 ZFHX3 DCN PDIA4 RTN4 COBLL1 MCL1 ENO1 DPYD KCNQ5 GAREM1 TNS3 ZHX3 NPM1 IL18R1 GPC6 THSD4 BCAT1 RPGR TXNIP LDLRAD3
RPL23 PTPRJ EIF4A1 ABCA6 FGD4 HMGB2 MYOF EZR LOC112694756 EIF2S2 MYO1B TOX2 IPO7 METAP2 PDIA6 SRGN COL7A1 ATP1A4 HSPD1 ITPR1 MARS1 ANK3 SP100 SLC7A2 PLIN2

Decreased expression (100):
PDE4D SMAD3 FNDC3B ITGA2 CXCL8 NDRG1 GAPDH CD44 CD55 ELL2 STC1 CDCP1 NAMPT NR3C1 HIVEP2 GOLGA4 RICTOR EFNA5 KDM2A JMJD1C SDK1 RUNX1 RPS2 DCBLD2 GPRC5A
RBMS3 TFPI NHS HIF1A FAM107B ATXN1 LRRC49 ETV6 NPC1 KYNU AKAP9 EGFR OSMR PITPNC1 EXT1 ANTXR2 SLC5A3 FNBP1 BASP1 TFPI2 GRB10 HDAC9 ARHGAP5 NFAT5 KTN1
NAV2 AHR APBB2 HSP90B1 MYO10 SEMA3A BACE2 BMAL2 DSCAM FBXL13 TMTC2 GBE1 ZBTB20 RNF24 EDIL3 LRRFIP1 RPS6KA3 VEGFC UBA6 RAP1B PLOD2 MINDY2 DUSP5 CHD1L NCOA7
ITGB1 PRRC2C STK38L B4GALT5 PPFIBP1 ECE1 B2M EIF1 DAAM1 PALM2AKAP2 LOXL2 RPS6 ZNRF1 RARB PTGS2 UGCG PDE8A GFPT2 WWTR1 FAM3C MEF2A MAST4 USP34 DENND4A PARP8
